Organism: Homo sapiens
Source: Harmonizome dataset NIBR DRUG-seq U2OS MoA Box Gene Expression Profiles
Set type: drug perturbation
Association: gene-drug perturbation associations by differential expression of gene following drug perturbation
Measurement: gene expression by RNA-seq

Decreased expression (3):
TPM1, DCBLD2, PFKFB4

Set: AC-76-JB92_1uM
Dose=1uM, Aurora-A (ARK1) Kinase Inhibitors;Heat Shock Protein 27 (hsp27) Inhibitors;TNF-alpha Release Inhibitors;MAPKAP-K2 (MK2) Inhibitors targeting AURKA, MAPKAPK5, MAPKAPK2 (Novartis, 16119021)
Link: https://pubchem.ncbi.nlm.nih.gov/compound/16119021
